Gene set: BRD-A63894585_Clobetasol propionate_HA1E_24.0_h_10.0_um
Species: Homo sapiens
Database: Harmonizome dataset LINCS L1000 CMAP Signatures of Differentially Expressed Genes for Small Molecules
Set type: small molecule perturbation
Association: gene-small molecule associations by differential expression of gene following small molecule perturbation
Measurement: gene expression by L1000 assay

Increased expression (50):
1060P11.3 BAX BIRC3 CD9 CDC42 COL3A1 CRYBG1 DDIT4 DRAM1 EFEMP1 EIF5A EZR FKBP5 FOLR1 FTH1 FUCA1 ICAM1 IL32 ITPR1 KYNU LDLR LITAF LXN NFKBIA ORC1
PLAT PLBD1 PLD3 PSENEN PTGDS RASSF2 RELB S100A8 S100P SAT1 SCD SDC4 SERPINE1 SLC16A3 SLC1A4 SMCO4 TGM2 TIPARP TLE4 TLR4 TMPRSS2 TSC22D3 VCAM1 WFDC1 ZBTB16

Decreased expression (55):
- ACOX2 (acyl-CoA oxidase 2)
- ADGRG1 (adhesion G protein-coupled receptor G1)
- AHSG (alpha 2-HS glycoprotein)
- ANGPTL2 (angiopoietin like 2)
- ARHGAP29 (Rho GTPase activating protein 29)
- AZGP1 (alpha-2-glycoprotein 1, zinc-binding)
- BEX1 (brain expressed X-linked 1)
- BPHL (biphenyl hydrolase like)
- CDH1 (cadherin 1)
- COL5A2 (collagen type V alpha 2 chain)
- CSRP2 (cysteine and glycine rich protein 2)
- CXCL14 (C-X-C motif chemokine ligand 14)
- DCT (dopachrome tautomerase)
- ENPP1 (ectonucleotide pyrophosphatase/phosphodiesterase 1)
- EPHA3 (EPH receptor A3)
- FST (follistatin)
- GPC3 (glypican 3)
- GPNMB (glycoprotein nmb)
- GPX3 (glutathione peroxidase 3)
- H2AZ2 (H2A.Z variant histone 2)
- HCP5 (HLA complex P5)
- ID2 (inhibitor of DNA binding 2)
- ID4 (inhibitor of DNA binding 4)
- IGFBP3 (insulin like growth factor binding protein 3)
- IL1R2 (interleukin 1 receptor type 2)
- ITPRID2 (ITPR interacting domain containing 2)
- JUN (Jun proto-oncogene, AP-1 transcription factor subunit)
- LAMA4 (laminin subunit alpha 4)
- LAMB1 (laminin subunit beta 1)
- MAGEA12 (MAGE family member A12)
- MAGEA3 (MAGE family member A3)
- MARCKS (myristoylated alanine rich protein kinase C substrate)
- MARCKSL1 (MARCKS like 1)
- MOK (MOK protein kinase)
- NAV3 (neuron navigator 3)
- NID1 (nidogen 1)
- NREP (neuronal regeneration related protein)
- NRN1 (neuritin 1)
- OLFML3 (olfactomedin like 3)
- PAK1 (p21 (RAC1) activated kinase 1)
- PDZRN3 (PDZ domain containing ring finger 3)
- PLPP3 (phospholipid phosphatase 3)
- PMEL (premelanosome protein)
- PTX3 (pentraxin 3)
- RET (ret proto-oncogene)
- S100A7 (S100 calcium binding protein A7)
- SDC1 (syndecan 1)
- SFRP1 (secreted frizzled related protein 1)
- SPON1 (spondin 1)
- SRPX (sushi repeat containing protein X-linked)
- TENT5A (terminal nucleotidyltransferase 5A)
- TFF3 (trefoil factor 3)
- THBS4 (thrombospondin 4)
- TYRP1 (tyrosinase related protein 1)
- XIST (X inactive specific transcript)
